# CPC006 HA1E 24H-calpeptin-10.0

Organism: Homo sapiens
Source: Enrichr library LINCS L1000 Chem Pert
Set type: genes differentially expressed after treatment with a drug or compound
Resource: https://clue.io/

Up-regulated or higher (24):
- PPFIBP2 (PPFIB scaffold protein 2)
- ITCH (itchy E3 ubiquitin protein ligase)
- APMAP (adipocyte plasma membrane associated protein)
- FUS (FUS DNA/RNA binding protein)
- VAV3 (vav guanine nucleotide exchange factor 3)
- CUL4B (cullin 4B)
- ATF4 (activating transcription factor 4)
- TMEM230 (transmembrane protein 230)
- TBC1D31 (TBC1 domain family member 31)
- PPIA (peptidylprolyl isomerase A)
- KRT84 (keratin 84)
- ABCF2 (ATP binding cassette subfamily F member 2)
- DBP (D-box binding PAR bZIP transcription factor)
- APOE (apolipoprotein E)
- CEP72 (centrosomal protein 72)
- ACTB (actin beta)
- ATXN2L (ataxin 2 like)
- TANC2 (tetratricopeptide repeat, ankyrin repeat and coiled-coil containing 2)
- CCNH (cyclin H)
- TALDO1 (transaldolase 1)
- H2BC8 (H2B clustered histone 8)
- PYGL (glycogen phosphorylase L)
- SMNDC1 (survival motor neuron domain containing 1)
- LILRB3 (leukocyte immunoglobulin like receptor B3)

Down-regulated or lower (49):
- LDAH (lipid droplet associated hydrolase)
- EPOR (erythropoietin receptor)
- GADD45B (growth arrest and DNA damage inducible beta)
- PPP1R14B (protein phosphatase 1 regulatory inhibitor subunit 14B)
- EPM2A (EPM2A glucan phosphatase, laforin)
- SSBP2 (single stranded DNA binding protein 2)
- HNRNPL (heterogeneous nuclear ribonucleoprotein L)
- POLD4 (DNA polymerase delta 4, accessory subunit)
- EXT2 (exostosin glycosyltransferase 2)
- DYRK1B (dual specificity tyrosine phosphorylation regulated kinase 1B)
- ABCC6 (ATP binding cassette subfamily C member 6)
- ACOX1 (acyl-CoA oxidase 1)
- NKAPD1 (NKAP domain containing 1)
- DPY19L2P2 (DPY19L2 pseudogene 2)
- TSPAN3 (tetraspanin 3)
- CPNE3 (copine 3)
- ZNF10 (zinc finger protein 10)
- TENT4A (terminal nucleotidyltransferase 4A)
- ZSCAN16 (zinc finger and SCAN domain containing 16)
- CD93 (CD93 molecule)
- ITGA4 (integrin subunit alpha 4)
- AMOT (angiomotin)
- ERAL1 (Era like 12S mitochondrial rRNA chaperone 1)
- GRN (granulin precursor)
- SLC2A6 (solute carrier family 2 member 6)
- COPZ2 (coat protein complex I subunit zeta 2)
- ADH5 (alcohol dehydrogenase 5 (class III), chi polypeptide)
- GRID2 (glutamate ionotropic receptor delta type subunit 2)
- ZYX (zyxin)
- CCL8 (C-C motif chemokine ligand 8)
- CEP76 (centrosomal protein 76)
- EPHA3 (EPH receptor A3)
- CIAPIN1 (cytokine induced apoptosis inhibitor 1)
- EPS8L2 (EPS8 signaling adaptor L2)
- FLJ42627 (uncharacterized LOC645644)
- EDDM3B (epididymal protein 3B)
- SNCA (synuclein alpha)
- KNOP1 (lysine rich nucleolar protein 1)
- BZW1 (basic leucine zipper and W2 domains 1)
- ZSCAN12 (zinc finger and SCAN domain containing 12)
- CMKLR1 (chemerin chemokine-like receptor 1)
- DCK (deoxycytidine kinase)
- CREBL2 (cAMP responsive element binding protein like 2)
- APC2 (APC regulator of Wnt signaling pathway 2)
- ADCK2 (aarF domain containing kinase 2)
- BLVRA (biliverdin reductase A)
- JMJD7 (jumonji domain containing 7)
- RAP2C (RAP2C, member of RAS oncogene family)
- DFFB (DNA fragmentation factor subunit beta)
